Loperamide (hydrochloride)_CFPAC-1
Homo sapiens, Harmonizome dataset Tahoe Therapeutics Tahoe 100M Perturbation Atlas

Loperamide (hydrochloride) perturbation in CFPAC-1 cell line (Tahoe Therapeutics)

Set type: drug perturbation
Association: gene-drug perturbation associations by differential expression of gene following drug perturbation
Measurement: gene expression by RNA-seq

Increased expression (100):
HSPA5, HSP90AB1, FAM13A, NPM1, TSC22D2, NAMPT, HSP90B1, HIF1A, PDIA3, BZW1, ELL2, ERO1A, USP3, SPTBN1, TOP1, HILPDA, CCNY, GARS1, PDIA6, EREG, AKAP12, HNRNPU, GNAI3, PJA2, HMGB2,
TOP2A, ERRFI1, HSP90AA1, DHX15, OGA, HSPD1, ATP13A3, H1-0, CANX, CDC73, RLF, FNBP1L, KDM3A, HSPA8, HNRNPA3, DYRK1A, NRIP1, MEF2A, PPP1R15A, PDIA4, RAB8B, ZNF292, MARCHF6, SH3KBP1, ASPH,
ANKRD11, RAD21, YTHDC1, WSB1, PTBP2, HNRNPDL, SERINC1, TES, PSMD14, DNAJC5, OLA1, QKI, ATP1B1, NUP58, NCKAP1, YME1L1, ATP2B1, ARRDC3, MXI1, BIRC2, TFG, KIF5B, HNRNPA2B1, RIPK2, FAM13B,
PPP1CB, UBA6, OSER1, PSMC6, RAD23B, TCEA1, TARS1, CENPF, BIRC3, YWHAE, PREPL, SLMAP, MYH9, IRF2BP2, YWHAZ, ZFC3H1, FXR1, VPS26A, SUCO, RNF145, PELI1, MATR3, CALM2, ITGB1, EPRS1

Decreased expression (100):
MT2A GAPDH NDRG1 TMSB10 HLA-B IGFBP3 ACTG1 LAMB3 HLA-A EIF1 HMGA1 LOC112694756 KRT19 ITGA2 SAMD4A JUP PKM MAML2 B2M F3 P4HB CD55 EGR1 FLNB MUC4
SLC2A1 HSPG2 TANC2 MYO1E PATJ TRIO RPLP1 FTL LASP1 RPS29 ISG15 GPRC5A KLF6 CLDN4 CD2AP RPL35A TGM2 MT1X ACTN4 ERBIN RAB7A ALCAM BACE2 EFNA5 LMNA
PRKCA IFITM1 UBC RPS21 INPP4B EHBP1 IFI27 ZBTB20 PABPC1 RPS19 RASAL2 P4HA1 SCD DUSP5 SYNE2 LPP IGF2BP2 CP RNF213 ASH1L AGRN RRBP1 TAPBP AGAP1 RBM47
HLA-E JMJD1C RCOR1 LMO7 SERPINB1 ABL2 TINAGL1 SYNRG RBCK1 LOC102724023 SVIL LAMA4 RPS23 NCOR2 CDCP1 ZFP36L1 VIM PPARD TMBIM6 TXNIP OSMR SMAD3 SEC31A STRN3 BCL2L1
